Organism: Homo sapiens
Source: Enrichr library RNAseq Automatic GEO Signatures Human
Set type: genes differentially expressed between conditions of a GEO RNA-seq study

Up-regulated or higher (250):
TRIM58, TOR1AIP2, AKAP12, SNAI2, TSC22D2, STARD13, SPTAN1, ARHGAP29, EVA1A, PLXNB2, PEG10, FHL2, WDR37, ACTR2, NUDT3, SMIM11B, BIRC2, ITGAV, C5orf24, DENND5A, POLR2A, FOSL2, CREB5, PTP4A1, CDH24,
NAV2, AEN, CALD1, PSG5, S1PR1, CMIP, MTRNR2L4, ANOS1, RND3, PAWR, SCN2A, CTC-432M15.3, QSER1, HDAC9, FLNC, MARCKS, PURB, PLK2, SKIL, SMIM13, ZBED6, ZNF770, THSD4, ZNF703, PLCXD2,
NFIC, ADAMTSL1, MTRNR2L11, PRUNE2, PLD3, SAMD4A, AC008522.1, NR2F2, ZNF827, SH3RF2, LIMA1, PSKH1, KRTAP2-3, PTPRS, DACT1, MTRNR2L12, PLEKHG4B, TIAL1, MTRNR2L13, MT-ND5, NEXN, SLX1A, KHDRBS1, PSME4, MTRNR2L1,
NF2, ATXN7L3B, DCLK1, MTRNR2L8, MTRNR2L6, DDAH1, WDR74, XPNPEP3, LMNB1, KITLG, SON, PGM5P2, ARID1A, DAP, SERPINH1, IGF2BP1, ERBIN, TEX101, MYH9, RERE, SLC5A3, RAPH1, MYPN, PDCD4, MACIR,
FRMD6, EPHA5, MED13L, CD24, PABPC1, ADAMTS1, NEURL1B, LRP1, AC010970.2, ADNP, ITGB8, MARCKSL1, NME1-NME2, LTBP3, GLIS3, TP53INP1, MT-ND6, KDM5B, ZMAT3, FOXN3, TANC2, ADGRL3, TTPAL, LPP, TSPAN14,
JUND, SEC14L1, CITED2, PIK3R3, SKAP2, DHCR24, MECOM, ELL2, SETD1B, MSMO1, IRGQ, SYNRG, F2R, NR2F1, MEX3A, NMT2, COL12A1, ATF7IP, IRS2, LOX, NFASC, ACO1, FN1, HLA-V, DSEL,
LIMCH1, HMGCS1, SGK1, C6orf62, COTL1, CDCA7, RRM2, MTCL2, ZNF284, HSPG2, ZNF445, ADAM12, DPH3, CNTN1, DST, ARHGAP23, RPS6KA3, MTRNR2L10, CBX6, ATP2A2, SACK1A, TSPAN13, SRCAP, NRG1, SH3BP4,
TPM1, TMEM47, CXCL5, AOX1, ZFHX3, PBX3, DDX6, WEE1, CDH2, COL5A1, TRIO, SFRP1, PKP4, PHLDB2, FLRT3, ZNF813, TGFB2, RO60, SLC38A7, CCDC80, ARID5B, NUDT4, MYH10, GTF2H2, KMT2D,
TMEM167A, DLC1, GPRASP3, PPP3R1, LARP4, SERTAD2, CUL4B, NCKAP5L, EIF4EBP2, SOX11, RHOJ, MLLT6, CLIC4, POLR2D, CNN3, HMGCR, ANKRD13A, PANK3, EPAS1, FAM53C, LILRA6, ANKRD52, ATIC, PLA2G4C, INHBA,
CREB3L2, KIF26B, UGCG, CDKN1A, ALCAM, NFIB, LTBP2, RP5-1187M17.10, TBC1D16, GTF2I, VCPIP1, EP400, LYRM7, WNT5A, RUNX2, EPM2AIP1, NACC2, SLC46A1, RARB, ADPRHL1, NCS1, MYBL2, MIMS2, SMAD3, NABP1

Down-regulated or lower (250):
AAAS, ABCA1, ABHD2, AC005943.2, ACOX2, ADAM9, ADRM1, AFF4, AMMECR1, ANK2, ANKRD28, APLP2, APMAP, ARFGEF2, ASNS, ATF4, ATP2B1, ATP6V1C1, B3GALNT1, B3GNT5, BCL2, BTF3L4, BZW1, C5orf22, CACNA2D1,
CALB2, CALU, CARMIL1, CARNMT1, CASP4, CASP7, CAVIN3, CCND1, CCT5, CCT6A, CD46, CD55, CD58, CD63, CD74, CDC42SE1, CDCA4, CDK4, CDS2, CEMIP2, CHMP5, CIAO2B, CLIC1, CMPK1, CNOT7,
CNOT9, CREBRF, CSAG1, CTSL, CXCL1, CYB5R2, DCAF1, DDIT4, DEDD2, DENND6A, DEPDC1B, DNAJC16, DUSP6, DUSP7, E2F7, EIF2A, EIF3D, EMP1, EMP3, ENO1, ENTPD6, EOGT, EPDR1, ERAP2, FCF1,
FIP1L1, FURIN, GAPDH, GGCT, GORASP1, H1-2, H1-3, H1-4, H2AC13, H2AC14, H2AC6, H2BC13, H2BC4, H2BC7, H3C10, H3C2, H4C3, H4C5, HEXB, HLA-B, HLA-DMA, HLA-DMB, HLA-DOA, HLA-DPA1, HLA-DPB1,
HLA-DQB1, HLA-DRA, HLA-DRB1, HLA-DRB3, HLA-E, HMGB1P5, HMGN3, HMMR, HSPA1B, HSPA8, HSPA9, HSPE1, IFI27L1, IGFBP3, IL24, INPP5F, ITGA6, ITGB3BP, KANK1, KCNN4, KLHL12, KLHL36, LAPTM5, LARP7, LBR,
LDHA, LIX1L, LNPK, LRRC8A, MAPKAPK3, MBD2, MED8, MEF2A, MFSD12, MGLL, MIA, MMADHC, MME, MRPL11, MYL12B, NAPG, NDRG1, NDUFS6, NECAP1, NEK7, NGFR, NIBAN2, NOL12, NPM1, NPTN,
NQO1, NRP2, NT5E, NUBP1, OBI1, OSBPL10, PAFAH1B2, PAG1, PDCD5, PDIA3, PDIA4, PLAUR, PLEKHH1, PLOD2, PMP22, POLR2K, PPP1R2, PPP3CA, PRKAR1A, PRNP, PRSS23, PRTFDC1, PSMA3, PYGB, RACK1,
RCC2, RELL1, RFC1, RGPD8, RP1-34B20.21, RP11-1280N14.3, RP11-73M18.2, RPL17, RPL19, RPL5, RPN1, RPS6KA1, S100A10, S100A13, S100A16, S100A2, S100A6, SAAL1, SARS1, SBDS, SDC1, SERPINE2, SLC20A1, SLC26A2, SLC2A3,
SLC39A1, SLC39A6, SLC44A1, SLC6A15, SLC7A11, SLC7A5, SLK, SLX1B, SMIM11, SMS, SNRPG, SNX30, SPAG9, SPINK1, SRPX, STAT6, STC1, STIP1, STK10, SUB1, SUMF1, SVBP, TARS1, TBCB, TGFBR1,
TIMP1, TIMP3, TMCO1, TMEM158, TMEM208, TMEM64, TMSB10, TOR1B, TPM3, TRIOBP, TRIP13, TRMT112, TUBA1C, TXLNA, UBB, UBC, UBE2C, UBE2J1, UBE2W, UBE2Z, VEGFA, VMA21, ZDHHC20, ZNF177, ZNF709

Gene set: Znf180 Znf347 Ppp1R2 Skmel147 GSE161385 1
Study: GSE161385
